Gene list: PIEZO1
Species: Homo sapiens
Database: Harmonizome dataset CM4AI KOLF21J CRISPRi Gene Perturbation Atlas
Description: piezo-type mechanosensitive ion channel component 1. Piezos are large transmembrane proteins conserved among various species, all having between 24 and 36 predicted transmembrane domains. 'Piezo' comes from the Greek 'piesi,' meaning 'pressure.' The FAM38A gene encodes PIEZO1, a protein that induces mechanically activated (MA) currents in various cell types (Coste et al., 2010 [PubMed 20813920]).[supplied by OMIM, Nov 2010] (NCBI Entrez Gene Database, 9780)
Set type: gene perturbation
Association: gene-gene perturbation associations by differential expression of gene A following perturbation of gene B
Measurement: gene expression by RNA-seq

Increased expression (250):
PDCD11, DEPP1, C3AR1, CEACAM20, CD69, OR51M1, ZPLD1, GADL1, TRPV3, SCG2, CC2D2B, GRXCR2, CLDN5, OSTN, NFAM1, CES3, CLDN34, PRR29, SCGN, GALR2, TMEM132D, NAPSA, BFSP2, MDFIC2, TRIM7,
CD93, ADTRP, OR10A4, GPR151, IGFL3, UMOD, IL22RA1, SERPINA12, MAGEB16, DUXA, NANOS2, ZEB2, DSG4, NUDT4, FOLR3, ADAT3, FOXJ1, HBZ, MMP20, MYO1A, RNF139, MRPL22, GYS2, DLL4, FABP12,
RLN3, SIGLEC7, ASB10, ASPA, MFAP5, ARPP21, GCKR, OR1L6, PSCA, GSTT2, SPATA31G1, CCN5, CFAP65, YIPF7, MYH8, SPI1, RHCG, ELOVL3, FRG2C, CEACAM8, SPATA46, WDR97, MUCL3, TEKTL1, CIMIP2A,
SPMAP2, ERLN, PNMA6F, EXOC1L, CIMAP1D, SMIM31, GLYATL1B, COL3A1, GRAP, CLDN2, TUBA3D, PTPRH, RLBP1, PVRIG, SLC22A11, SYCP2, XPNPEP2, MYO7B, ITFG2, TLR6, TLR4, TSPAN8, LY6H, SELL, DLK2,
ASIC3, GPR85, ATP2B3, S100G, HSPB6, MS4A4E, OIT3, HSD17B13, VAPB, CDRT15L2, AGR3, SIRPG, OR13A1, NUTM2B, SPATA9, TBX1, EPO, SCN3A, VTCN1, CHRM4, CHRM1, GOLGA8M, FGF10, KCNA6, FBXO40,
P2RX1, CAMK2A, HPX, CST1, SLC6A17, OR56A4, CD5L, CNTF, MEFV, NIM1K, PSKH2, FAM209B, VWA7, CYBB, FCN3, ZMYND15, APOL6, TRPM5, SNTN, MAGEC3, ADGRD1, TMPPE, CCDC171, ASCL5, AREG,
SLC25A34, PRG2, MYADML2, GPR78, EMCN, MEIS1, ZW10, MB, BTG4, GPR153, GPR17, PMS1, ANXA1, OCM, ZC3H12D, ALLC, TMPRSS13, CYP3A43, LHB, SMIM19, TTC36, ACSBG2, OR10G3, GREM1, AMDHD1,
SIGLEC15, DMRT1, UPRT, AKNA, DNAAF1, MYH2, TFEB, SFRP5, LCN2, PTPN22, GSG1, SLC6A1, CLIC2, MROH2A, SLC9C2, CGN, RHBDL1, LOC102723564, HADH, MRPL44, HMOX1, ZNF574, PPP1R26, ZDHHC14, DMGDH,
SLC9C1, CUTA, PRPF4, USP5, UBL4A, CACNB1, ZNF497, MDFIC, MRPS6, GRK3, UTP4, FLOT1, RIOX1, URM1, CNTN1, RAPH1, C19orf53, SIMC1, GLE1, PMPCA, GUCY1B1, ARL5B, SORL1, CACNA1H, DERA,
H4C8, FAM50A, MRPL20, IL6R, KATNBL1, MAPRE2, MRFAP1, TAGLN, RDX, LRRC17, CCDC200, SYDE1, HNRNPC, SLC25A46, CYP2C18, TIMM21, FAAP100, PAIP1, HDAC3, PLPBP, TRABD2B, SRSF2, GRM8, CORT, RIBC2

Decreased expression (107):
- TFAP2E (transcription factor AP-2 epsilon)
- KDM6B (lysine demethylase 6B)
- CD101 (CD101 molecule)
- CASZ1 (castor zinc finger 1)
- ATIC (5-aminoimidazole-4-carboxamide ribonucleotide formyltransferase/IMP cyclohydrolase)
- S1PR1 (sphingosine-1-phosphate receptor 1)
- TMEM190 (transmembrane protein 190)
- DENND4A (DENN domain containing 4A)
- FOXP2 (forkhead box P2)
- CCDC30 (coiled-coil domain containing 30)
- SPDYE1 (speedy/RINGO cell cycle regulator family member E1)
- NPIPA2 (nuclear pore complex interacting protein family member A2)
- PTPRN (protein tyrosine phosphatase receptor type N)
- SPARCL1 (SPARC like 1)
- TBC1D1 (TBC1 domain family member 1)
- GALNT2 (polypeptide N-acetylgalactosaminyltransferase 2)
- HSD17B1 (hydroxysteroid 17-beta dehydrogenase 1)
- NDC80 (NDC80 kinetochore complex component)
- SNX1 (sorting nexin 1)
- AOAH (acyloxyacyl hydrolase)
- PTX3 (pentraxin 3)
- NOTCH3 (notch receptor 3)
- HMGN3 (high mobility group nucleosomal binding domain 3)
- IL20RB (interleukin 20 receptor subunit beta)
- PRSS35 (serine protease 35)
- SFTPD (surfactant protein D)
- NLK (nemo like kinase)
- H4C11 (H4 clustered histone 11)
- EPHA4 (EPH receptor A4)
- RNF157 (ring finger protein 157)
- MPP7 (MAGUK p55 scaffold protein 7)
- SPHK2 (sphingosine kinase 2)
- CLCN1 (chloride voltage-gated channel 1)
- ATOH7 (atonal bHLH transcription factor 7)
- EVL (Enah/Vasp-like)
- SLC5A9 (solute carrier family 5 member 9)
- CAMK1G (calcium/calmodulin dependent protein kinase IG)
- CD226 (CD226 molecule)
- EMILIN1 (elastin microfibril interfacer 1)
- SLCO2B1 (solute carrier organic anion transporter family member 2B1)
- EPCIP (exosomal polycystin 1 interacting protein)
- COL5A2 (collagen type V alpha 2 chain)
- TBX10 (T-box transcription factor 10)
- TPTE2 (transmembrane phosphoinositide 3-phosphatase and tensin homolog 2)
- FZD1 (frizzled class receptor 1)
- ACTR3C (actin related protein 3C)
- JAML (junction adhesion molecule like)
- MT1M (metallothionein 1M)
- SAMD11 (sterile alpha motif domain containing 11)
- EXOC3L1 (exocyst complex component 3 like 1)
- TRAF3IP3 (TRAF3 interacting protein 3)
- FAM186A (family with sequence similarity 186 member A)
- OXER1 (oxoeicosanoid receptor 1)
- ZNF396 (zinc finger protein 396)
- ADAMTSL4-AS2 (ADAMTSL4 antisense RNA 2)
- MTMR2 (myotubularin related protein 2)
- SLC5A4 (solute carrier family 5 member 4)
- SREBF2 (sterol regulatory element binding transcription factor 2)
- FAM222A (family with sequence similarity 222 member A)
- PMEL (premelanosome protein)
- NDUFB7 (NADH:ubiquinone oxidoreductase subunit B7)
- RALGAPA2 (Ral GTPase activating protein catalytic subunit alpha 2)
- NNT (nicotinamide nucleotide transhydrogenase)
- ZNF883 (zinc finger protein 883)
- SNIP1 (Smad nuclear interacting protein 1)
- HERPUD2 (HERPUD family member 2)
- GLT8D2 (glycosyltransferase 8 domain containing 2)
- PANX1 (pannexin 1)
- NFATC4 (nuclear factor of activated T cells 4)
- RNF10 (ring finger protein 10)
- MINAR1 (membrane integral NOTCH2 associated receptor 1)
- SCAMP1 (secretory carrier membrane protein 1)
- CMYA5 (cardiomyopathy associated 5)
- KCNJ11 (potassium inwardly rectifying channel subfamily J member 11)
- GLIS1 (GLIS family zinc finger 1)
- ATG16L1 (autophagy related 16 like 1)
- MYL6B (myosin light chain 6B)
- TSC22D4 (TSC22 domain family member 4)
- NAGK (N-acetylglucosamine kinase)
- SPICP3 (Spi-C transcription factor pseudogene 3)
- FOXK2 (forkhead box K2)
- RFESD (Rieske Fe-S domain containing)
- SLC22A1 (solute carrier family 22 member 1)
- C1QL3 (complement C1q like 3)
- IFIT1 (interferon induced protein with tetratricopeptide repeats 1)
- NOTCH1 (notch receptor 1)
- PIGN (phosphatidylinositol glycan anchor biosynthesis class N)
- ADCY10 (adenylate cyclase 10)
- CCDC183 (coiled-coil domain containing 183)
- STX2 (syntaxin 2)
- SFPQ (splicing factor proline and glutamine rich)
- NAA25 (N-alpha-acetyltransferase 25, NatB auxiliary subunit)
- LANCL2 (LanC like glutathione S-transferase 2)
- KCTD19 (potassium channel tetramerization domain containing 19)
- DKK2 (dickkopf Wnt signaling pathway inhibitor 2)
- ANXA4 (annexin A4)
- TTC6 (tetratricopeptide repeat domain 6)
- IFT57 (intraflagellar transport 57)
- PLAC1 (placenta associated 1)
- IVD (isovaleryl-CoA dehydrogenase)
- SOCS2 (suppressor of cytokine signaling 2)
- ZFTRAF1 (zinc finger TRAF-type and ring finger containing 1)
- ZNF600 (zinc finger protein 600)
- MOAP1 (modulator of apoptosis 1)
- EIF3A (eukaryotic translation initiation factor 3 subunit A)
- SLC25A12 (solute carrier family 25 member 12)
- VSTM5 (V-set and transmembrane domain containing 5)
